Organism: Homo sapiens
Source: Enrichr library Proteomics Drug Atlas 2023
Set type: proteins whose abundance changes after treatment with a compound
Resource: https://www.nature.com/articles/s41587-022-01539-0

Up-regulated or higher (148):
ACD, AGAP2, AKT1S1, ALG12, ALKBH7, ANO10, AP1S2, ARL4C, ATP6V1G1, ATPSCKMT, AURKAIP1, AZGP1, BAHD1, BICRA, BORCS7, BTBD9, CD320, CISD3, COMMD3, COP1, CRLF1, CST3, CST6, DDX60L, DENND2D,
DENND4B, DEPDC5, DIP2C, DNAJC25, DTD2, E4F1, ELF3, ENGASE, ENTPD6, ERVMER34-1, FAM120C, FAM177A1, FAM241B, FDX1, FUNDC1, FURIN, GK, GLDC, GLTP, GNB5, GORASP1, HEXIM2, HM13, HOMEZ, HTT,
IFT22, IGF2BP3, IQCJ-SCHIP1, JRKL, KANK3, KCNK5, KCTD14, KCTD6, KLHL20, KMT2B, KMT5C, LETMD1, LOC400499, LRP6, LTO1, MALSU1, MAPK12, MCTP2, METAP1D, MIF4GD, MMAA, MOCS2, MOCS3, MTFR1L, N4BP2L2,
NAAA, NAGS, NAV2, NCBP2AS2, NDST1, NDUFS6, NDUFS8, NECTIN1, NKTR, NRBF2, OARD1, OGDHL, OTX1, PAK5, PFN2, PIP4P2, PLAUR, PPP1R11, PRDM4, PRUNE2, PRXL2A, PTOV1, PTPRD, RABEP2, RERE,
RFLNB, RLF, RNF220, RNFT2, RPL37, RUFY3, RWDD1, SATB1, SDHAF3, SELENOF, SEMA6B, SENP7, SEPHS2, SEZ6L2, SIK3, SLC38A12, SNX13, SNX25, SPEG, SPIN4, SREBF2, SRRD, STK17A, STYX, SUCLG2,
TACSTD2, TAF1A, TIMM8B, TINF2, TMEM102, TMEM14C, TNIP2, TRAF3IP2, TRIM37, TRPT1, TSPAN15, TTLL4, UCHL5, UHMK1, VMA21, VSNL1, WDFY3, WIPI1, ZKSCAN3, ZNF22, ZNF496, ZNF503, ZNF827

Down-regulated or lower (144):
- PPME1 (protein phosphatase methylesterase 1)
- AXL (AXL receptor tyrosine kinase)
- LIMCH1 (LIM and calponin homology domains 1)
- SLC25A52 (solute carrier family 25 member 52)
- NAT1 (N-acetyltransferase 1)
- MON1B (MON1 vesicular trafficking associated B)
- RNF146 (ring finger protein 146)
- ANXA6 (annexin A6)
- CACUL1 (CDK2 associated cullin domain 1)
- EPHA1 (EPH receptor A1)
- UBXN2B (UBX domain protein 2B)
- SLC2A13 (solute carrier family 2 member 13)
- KMT2C (lysine methyltransferase 2C)
- ERO1B (endoplasmic reticulum oxidoreductase 1 beta)
- RXRG (retinoid X receptor gamma)
- GAS2L3 (growth arrest specific 2 like 3)
- PARD6G (par-6 family cell polarity regulator gamma)
- FABP6 (fatty acid binding protein 6)
- ZNF711 (ZFX family zinc finger ZNF711)
- ETS1 (ETS proto-oncogene 1, transcription factor)
- PTPN14 (protein tyrosine phosphatase non-receptor type 14)
- RELB (RELB proto-oncogene, NF-kB subunit)
- BTN2A1 (butyrophilin subfamily 2 member A1)
- TP53 (tumor protein p53)
- UGCG (UDP-glucose ceramide glucosyltransferase)
- RALGPS2 (Ral GEF with PH domain and SH3 binding motif 2)
- CNNM1 (cyclin and CBS domain divalent metal cation transport mediator 1)
- CCDC112 (coiled-coil domain containing 112)
- TGFB1 (transforming growth factor beta 1)
- MEGF8 (multiple EGF like domains 8)
- GALNT4 (polypeptide N-acetylgalactosaminyltransferase 4)
- NAP1L1 (nucleosome assembly protein 1 like 1)
- ADIPOR1 (adiponectin receptor 1)
- SGSM1 (small G protein signaling modulator 1)
- ZBTB17 (zinc finger and BTB domain containing 17)
- SPICE1 (spindle and centriole associated protein 1)
- JAG1 (jagged canonical Notch ligand 1)
- ZNF597 (zinc finger protein 597)
- CCDC9B (coiled-coil domain containing 9B)
- NME4 (NME/NM23 nucleoside diphosphate kinase 4)
- MSRB2 (methionine sulfoxide reductase B2)
- CCDC57 (coiled-coil domain containing 57)
- N4BP2 (NEDD4 binding protein 2)
- KSR1 (kinase suppressor of ras 1)
- PLA2G4B (phospholipase A2 group IVB)
- GABPB2 (GA binding protein transcription factor subunit beta 2)
- COL12A1 (collagen type XII alpha 1 chain)
- SEPTIN5 (septin 5)
- UNC5B (unc-5 netrin receptor B)
- MAP3K21 (mitogen-activated protein kinase kinase kinase 21)
- FLVCR1 (FLVCR choline and heme transporter 1)
- DAPK2 (death associated protein kinase 2)
- DUSP14 (dual specificity phosphatase 14)
- FLYWCH1 (FLYWCH-type zinc finger 1)
- TROAP (trophinin associated protein)
- FANCM (FA complementation group M)
- FBXO31 (F-box protein 31)
- BCLAF3 (BCLAF1 and THRAP3 family member 3)
- PLCL2 (phospholipase C like 2)
- RIC1 (RIC1 partner of RAB6A GEF complex)
- TMTC2 (transmembrane O-mannosyltransferase targeting cadherins 2)
- FHIT (fragile histidine triad diadenosine triphosphatase)
- OSMR (oncostatin M receptor)
- ACVR1B (activin A receptor type 1B)
- USP31 (ubiquitin specific peptidase 31)
- SH3D19 (SH3 domain containing 19)
- TIMM10 (translocase of inner mitochondrial membrane 10)
- HNRNPC (heterogeneous nuclear ribonucleoprotein C)
- ZFYVE9 (zinc finger FYVE-type containing 9)
- ZNF654 (zinc finger protein 654)
- ACYP2 (acylphosphatase 2)
- IL17RB (interleukin 17 receptor B)
- CDA (cytidine deaminase)
- RPS26 (ribosomal protein S26)
- BRD10 (bromodomain containing 10)
- MYT1 (myelin transcription factor 1)
- FAM234A (family with sequence similarity 234 member A)
- MAST2 (microtubule associated serine/threonine kinase 2)
- CD81 (CD81 molecule)
- GUK1 (guanylate kinase 1)
- TIMM9 (translocase of inner mitochondrial membrane 9)
- ZBTB5 (zinc finger and BTB domain containing 5)
- OPHN1 (oligophrenin 1)
- NEK6 (NIMA related kinase 6)
- CCN1 (cellular communication network factor 1)
- SIRT7 (sirtuin 7)
- TOR1B (torsin family 1 member B)
- PCGF1 (polycomb group ring finger 1)
- CAMK1D (calcium/calmodulin dependent protein kinase ID)
- ZNF581 (zinc finger protein 581)
- CMC2 (C-X9-C motif containing 2)
- CCSAP (centriole, cilia and spindle associated protein)
- TIMP2 (TIMP metallopeptidase inhibitor 2)
- RAP1GAP2 (RAP1 GTPase activating protein 2)
- RABAC1 (Rab acceptor 1)
- ZNF714 (zinc finger protein 714)
- GPRC5C (G protein-coupled receptor class C group 5 member C)
- MT2A (metallothionein 2A)
- USP37 (ubiquitin specific peptidase 37)
- HSF2 (heat shock transcription factor 2)
- ITPKB (inositol-trisphosphate 3-kinase B)
- SPPL2B (signal peptide peptidase like 2B)
- POLR2K (RNA polymerase II, I and III subunit K)
- PKHD1 (PKHD1 ciliary IPT domain containing fibrocystin/polyductin)
- MYORG (myogenesis regulating glycosidase)
- QPCTL (glutaminyl-peptide cyclotransferase like)
- CPA4 (carboxypeptidase A4)
- SERGEF (secretion regulating guanine nucleotide exchange factor)
- KCTD17 (potassium channel tetramerization domain containing 17)
- RGP1 (RGP1 partner of RAB6A GEF complex)
- ZBTB9 (zinc finger and BTB domain containing 9)
- MB21D2 (Mab-21 domain containing 2)
- RAB5IF (RAB5 interacting factor)
- KLHL12 (kelch like family member 12)
- TRIM8 (tripartite motif containing 8)
- SGSH (N-sulfoglucosamine sulfohydrolase)
- ZBED5 (zinc finger BED-type containing 5)
- SH2B1 (SH2B adaptor protein 1)
- AMOTL2 (angiomotin like 2)
- RETREG1 (reticulophagy regulator 1)
- SYNE3 (spectrin repeat containing nuclear envelope family member 3)
- ARHGAP23 (Rho GTPase activating protein 23)
- PCBD1 (pterin-4 alpha-carbinolamine dehydratase 1)
- MAD2L1BP (MAD2L1 binding protein)
- EXPH5 (exophilin 5)
- AGPAT4 (1-acylglycerol-3-phosphate O-acyltransferase 4)
- PPARD (peroxisome proliferator activated receptor delta)
- TAB3 (TGF-beta activated kinase 1 (MAP3K7) binding protein 3)
- P4HA1 (prolyl 4-hydroxylase subunit alpha 1)
- AOC1 (amine oxidase copper containing 1)
- SNX11 (sorting nexin 11)
- FDFT1 (farnesyl-diphosphate farnesyltransferase 1)
- ZWINT (ZW10 interacting kinetochore protein)
- KBTBD11 (kelch repeat and BTB domain containing 11)
- COL14A1 (collagen type XIV alpha 1 chain)
- STK33 (serine/threonine kinase 33)
- MICB (MHC class I polypeptide-related sequence B)
- B4GALT7 (beta-1,4-galactosyltransferase 7)
- GPATCH3 (G-patch domain containing 3)
- CDC25A (cell division cycle 25A)
- ARHGEF26 (Rho guanine nucleotide exchange factor 26)
- TANGO2 (transport and golgi organization 2 homolog)
- SIGIRR (single Ig and TIR domain containing)
- TMEM161B (transmembrane protein 161B)

Gene list: Tiplaxtinin
